Organism: Homo sapiens
Source: Harmonizome dataset Tahoe Therapeutics Tahoe 100M Perturbation Atlas
Set type: drug perturbation
Association: gene-drug perturbation associations by differential expression of gene following drug perturbation
Measurement: gene expression by RNA-seq

Increased expression (100):
- AKAP12 (A-kinase anchoring protein 12)
- GRAMD1B (GRAM domain containing 1B)
- PM20D1 (peptidase M20 domain containing 1)
- HNRNPA2B1 (heterogeneous nuclear ribonucleoprotein A2/B1)
- FAM107B (family with sequence similarity 107 member B)
- HSPA8 (heat shock protein family A (Hsp70) member 8)
- ASPH (aspartate beta-hydroxylase)
- PPP3CA (protein phosphatase 3 catalytic subunit alpha)
- PDE4D (phosphodiesterase 4D)
- BRD2 (bromodomain containing 2)
- HSP90AB1 (heat shock protein 90 alpha family class B member 1)
- NPM1 (nucleophosmin 1)
- ITGA2 (integrin subunit alpha 2)
- ERRFI1 (ERBB receptor feedback inhibitor 1)
- ELL2 (elongation factor for RNA polymerase II 2)
- MYH9 (myosin heavy chain 9)
- PRRC2C (proline rich coiled-coil 2C)
- TPM3 (tropomyosin 3)
- HNRNPH1 (heterogeneous nuclear ribonucleoprotein H1)
- WWOX (WW domain containing oxidoreductase)
- SMOC1 (SPARC related modular calcium binding 1)
- MCL1 (MCL1 apoptosis regulator, BCL2 family member)
- TOP1 (DNA topoisomerase I)
- EIF4G2 (eukaryotic translation initiation factor 4 gamma 2)
- ANKRD11 (ankyrin repeat domain 11)
- SLC38A2 (solute carrier family 38 member 2)
- KTN1 (kinectin 1)
- BASP1 (brain abundant membrane attached signal protein 1)
- DYNC1H1 (dynein cytoplasmic 1 heavy chain 1)
- RPS3 (ribosomal protein S3)
- APLP2 (amyloid beta precursor like protein 2)
- KIF5B (kinesin family member 5B)
- SFPQ (splicing factor proline and glutamine rich)
- EIF3A (eukaryotic translation initiation factor 3 subunit A)
- WDR43 (WD repeat domain 43)
- HNRNPA1 (heterogeneous nuclear ribonucleoprotein A1)
- NR4A2 (nuclear receptor subfamily 4 group A member 2)
- DSCAM (DS cell adhesion molecule)
- DDX5 (DEAD-box helicase 5)
- ZSWIM6 (zinc finger SWIM-type containing 6)
- MSN (moesin)
- DNAJC5 (DnaJ heat shock protein family (Hsp40) member C5)
- DGKD (diacylglycerol kinase delta)
- RPS2 (ribosomal protein S2)
- HNRNPU (heterogeneous nuclear ribonucleoprotein U)
- TM4SF1 (transmembrane 4 L six family member 1)
- TPR (translocated promoter region, nuclear basket protein)
- EWSR1 (EWS RNA binding protein 1)
- BRD4 (bromodomain containing 4)
- BNIP3L (BCL2 interacting protein 3 like)
- EIF4G1 (eukaryotic translation initiation factor 4 gamma 1)
- PPP1R15A (protein phosphatase 1 regulatory subunit 15A)
- CUL3 (cullin 3)
- MT2A (metallothionein 2A)
- PNN (pinin, desmosome associated protein)
- EGR1 (early growth response 1)
- VMP1 (vacuole membrane protein 1)
- CCNL1 (cyclin L1)
- NEDD4L (NEDD4 like E3 ubiquitin protein ligase)
- EIF3E (eukaryotic translation initiation factor 3 subunit E)
- NIPBL (NIPBL cohesin loading factor)
- HNRNPM (heterogeneous nuclear ribonucleoprotein M)
- NCKAP1 (NCK associated protein 1)
- KYNU (kynureninase)
- PDE10A (phosphodiesterase 10A)
- CYP24A1 (cytochrome P450 family 24 subfamily A member 1)
- HNRNPH3 (heterogeneous nuclear ribonucleoprotein H3)
- CHD1 (chromodomain helicase DNA binding protein 1)
- CENPF (centromere protein F)
- HNRNPC (heterogeneous nuclear ribonucleoprotein C)
- PABPN1 (poly(A) binding protein nuclear 1)
- RPS21 (ribosomal protein S21)
- DOCK5 (dedicator of cytokinesis 5)
- RSRC2 (arginine and serine rich coiled-coil 2)
- MKI67 (marker of proliferation Ki-67)
- EIF5B (eukaryotic translation initiation factor 5B)
- UBAP2L (ubiquitin associated protein 2 like)
- BCLAF1 (BCL2 associated transcription factor 1)
- RRM2 (ribonucleotide reductase regulatory subunit M2)
- LAMC2 (laminin subunit gamma 2)
- EIF4A2 (eukaryotic translation initiation factor 4A2)
- RB1CC1 (RB1 inducible coiled-coil 1)
- BMP6 (bone morphogenetic protein 6)
- UBR5 (ubiquitin protein ligase E3 component n-recognin 5)
- HSPA4 (heat shock protein family A (Hsp70) member 4)
- CCT5 (chaperonin containing TCP1 subunit 5)
- MYL6 (myosin light chain 6)
- YBX3 (Y-box binding protein 3)
- GDI2 (GDP dissociation inhibitor 2)
- SPTBN1 (spectrin beta, non-erythrocytic 1)
- GLS2 (glutaminase 2)
- SYNCRIP (synaptotagmin binding cytoplasmic RNA interacting protein)
- ATP2A2 (ATPase sarcoplasmic/endoplasmic reticulum Ca2+ transporting 2)
- TMA7 (translation machinery associated 7 homolog)
- LUC7L3 (LUC7 like 3 pre-mRNA splicing factor)
- PSMD14 (proteasome 26S subunit, non-ATPase 14)
- RPS6 (ribosomal protein S6)
- RPS8 (ribosomal protein S8)
- H1-2 (H1.2 linker histone, cluster member)
- HADHA (hydroxyacyl-CoA dehydrogenase trifunctional multienzyme complex subunit alpha)

Decreased expression (100):
GAPDH ERO1A ROBO2 VIM IGF2 FTH1 TMSB10 FTL IGFBP3 S100A6 IER3 P4HB PYGL HSP90B1 EIF1 RPLP1 HSPA5 THSD4 S100A10 PKM PDIA3 ZNF207 EGFR PABPC1 RPS25
ACTG1 SAMD4A SHANK2 TPM4 EEF2 TPT1 MKLN1 RBPJ PITPNC1 YWHAZ ERBIN RPS16 SEC31A SOD2 BABAM2 LDHA HMGA1 IGFBP4 USP34 RERE VDAC1 DENND4A RPLP0 RPS20 FNDC3B
MAP3K5 IL6 LANCL1 CYP1B1 TMEM123 RPL39 SEMA3A CFDP1 RPL19 LOC112694756 DHRSX LMAN1 TPD52 FKBP10 GNAS RPS5 AK1 RPL31 MTHFD1L SERPINE2 KPNB1 TMOD3 RPS24 KCNMA1 HLA-E
FGB ARHGEF28 HM13 OSMR SLC25A37 TANC2 PRR16 LGALS1 RHOA GNB1 FOSB ANXA2 SCD FNBP1L RLF NEGR1 KHDC4 ZBTB20 BICC1 SRP54 RPS15 HLA-B SSR2 LPP SBF2

Gene list: Goserelin (acetate)_NCI-H2030
Goserelin (acetate) perturbation in NCI-H2030 cell line (Tahoe Therapeutics)
